Irinotecan (hydrochloride)_COLO 205
Homo sapiens, Harmonizome dataset Tahoe Therapeutics Tahoe 100M Perturbation Atlas

Irinotecan (hydrochloride) perturbation in COLO 205 cell line (Tahoe Therapeutics)

Set type: drug perturbation
Association: gene-drug perturbation associations by differential expression of gene following drug perturbation
Measurement: gene expression by RNA-seq

Increased expression (100):
SRRM2, BTBD9, N4BP2L2, MBNL2, SMAD3, TRERF1, P4HB, PADI1, PHF3, SLC2A1, MYH9, BICRAL, VEGFA, EIF1, ATXN1, AGAP1, UBR2, SH3PXD2A, MLPH, NCOR2, DHRS3, NDRG1, BCLAF1, LRCH1, SAMD4A,
PFKFB3, AFF1, KDM4C, MCTP2, APLP2, NEBL, PCCA, DSCAML1, EGLN3, SFTPA2, RPS6, ARHGEF10L, PFKP, ATP2C2, ANKRD11, UBAC2, DSCAM, OARD1, HELZ, C6orf132, CMIP, EFNB2, MPRIP, MGAT5, TUFT1,
RALGAPA2, YEATS2, KIF16B, ASPH, AHI1, NUFIP2, RNF145, HNRNPA1, DSPP, SHB, LUC7L3, PRKCA, ESYT2, GNPDA1, HLA-A, PACSIN2, PGK1, RBCK1, ARGLU1, ZNF638, GFPT1, RUNX1, ZNF148, FAT1, DNAJC3,
CTNNA1, DNM2, ERBB3, UTY, GALK2, MYO10, TBC1D22A, RPL21, PTK2, GBE1, PTPRJ, DOCK5, RBM26, APBB2, KANSL1, EIF4B, PDIA6, IGF1R, PRRC2C, SLC22A23, LRRC1, HDAC4, ZMYND8, STK24, DIAPH1

Decreased expression (100):
- HSPA5 (heat shock protein family A (Hsp70) member 5)
- GAPDH (glyceraldehyde-3-phosphate dehydrogenase)
- EPSTI1 (epithelial stromal interaction 1)
- LCN2 (lipocalin 2)
- STAT1 (signal transducer and activator of transcription 1)
- PTMA (prothymosin alpha)
- EXT1 (exostosin glycosyltransferase 1)
- PARP14 (poly(ADP-ribose) polymerase family member 14)
- SP100 (SP100 nuclear body protein)
- RIGI (RNA sensor RIG-I)
- VCL (vinculin)
- XAF1 (XIAP associated factor 1)
- IFI6 (interferon alpha inducible protein 6)
- B2M (beta-2-microglobulin)
- SLC12A2 (solute carrier family 12 member 2)
- MX2 (MX dynamin like GTPase 2)
- LYZ (lysozyme)
- SCD (stearoyl-CoA desaturase)
- RHOBTB3 (Rho related BTB domain containing 3)
- NCOA7 (nuclear receptor coactivator 7)
- CHST11 (carbohydrate sulfotransferase 11)
- RNF213 (ring finger protein 213)
- EGR1 (early growth response 1)
- SPATA13 (spermatogenesis associated 13)
- FTL (ferritin light chain)
- GMDS (GDP-mannose 4,6-dehydratase)
- LOC102724023 (glutamine amidotransferase class 1 domain containing 3B)
- STS (steroid sulfatase)
- SLC38A1 (solute carrier family 38 member 1)
- RAB7A (RAB7A, member RAS oncogene family)
- TPT1 (tumor protein, translationally-controlled 1)
- MT2A (metallothionein 2A)
- HCN1 (hyperpolarization activated cyclic nucleotide gated potassium channel 1)
- AREG (amphiregulin)
- PLSCR1 (phospholipid scramblase 1)
- IFIT3 (interferon induced protein with tetratricopeptide repeats 3)
- KLF6 (KLF transcription factor 6)
- SYNE2 (spectrin repeat containing nuclear envelope protein 2)
- MUC20 (mucin 20, cell surface associated)
- H1-0 (H1.0 linker histone)
- HMGB1 (high mobility group box 1)
- TJP1 (tight junction protein 1)
- INTS6 (integrator complex subunit 6)
- MACC1 (MET transcriptional regulator MACC1)
- IFI27 (interferon alpha inducible protein 27)
- TNFRSF21 (TNF receptor superfamily member 21)
- RPS24 (ribosomal protein S24)
- SAMD9 (sterile alpha motif domain containing 9)
- IFIH1 (interferon induced with helicase C domain 1)
- H3-3B (H3.3 histone B)
- TM4SF1 (transmembrane 4 L six family member 1)
- CXCL8 (C-X-C motif chemokine ligand 8)
- EPHB2 (EPH receptor B2)
- NFE2L2 (NFE2 like bZIP transcription factor 2)
- ARF1 (ARF GTPase 1)
- IER3 (immediate early response 3)
- MYO1E (myosin IE)
- IRF2BP2 (interferon regulatory factor 2 binding protein 2)
- VDAC1 (voltage dependent anion channel 1)
- MORF4L2 (mortality factor 4 like 2)
- ZFP36L1 (ZFP36 like 1 zinc finger CCCH-type)
- MKI67 (marker of proliferation Ki-67)
- B3GALT5 (beta-1,3-galactosyltransferase 5)
- ERBIN (erbb2 interacting protein)
- ATP1B1 (ATPase Na+/K+ transporting subunit beta 1)
- EIF2AK2 (eukaryotic translation initiation factor 2 alpha kinase 2)
- DDX60 (DExD/H-box helicase 60)
- MT1X (metallothionein 1X)
- HLA-E (major histocompatibility complex, class I, E)
- PMP22 (peripheral myelin protein 22)
- KDM3A (lysine demethylase 3A)
- IFITM3 (interferon induced transmembrane protein 3)
- FHIT (fragile histidine triad diadenosine triphosphatase)
- ABLIM1 (actin binding LIM protein 1)
- TMEM123 (transmembrane protein 123)
- TMSB10 (thymosin beta 10)
- ARL6IP1 (ARL6 interacting reticulophagy regulator 1)
- RPL7L1 (ribosomal protein L7 like 1)
- ERO1A (endoplasmic reticulum oxidoreductase 1 alpha)
- MX1 (MX dynamin like GTPase 1)
- TMC5 (transmembrane channel like 5)
- AP3B1 (adaptor related protein complex 3 subunit beta 1)
- GNAS (GNAS complex locus)
- RAD21 (RAD21 cohesin complex component)
- YWHAB (tyrosine 3-monooxygenase/tryptophan 5-monooxygenase activation protein beta)
- TMEM62 (transmembrane protein 62)
- ANKHD1 (ankyrin repeat and KH domain containing 1)
- TRA2A (transformer 2 alpha homolog)
- CATSPERB (catsper channel auxiliary subunit beta)
- POMP (proteasome maturation protein)
- EPS8 (EGFR pathway substrate 8, signaling adaptor)
- JUN (Jun proto-oncogene, AP-1 transcription factor subunit)
- CALM2 (calmodulin 2)
- PTBP3 (polypyrimidine tract binding protein 3)
- ACSL4 (acyl-CoA synthetase long chain family member 4)
- GCC2 (GRIP and coiled-coil domain containing 2)
- STAU1 (staufen double-stranded RNA binding protein 1)
- BRCA2 (BRCA2 DNA repair associated)
- RPL35A (ribosomal protein L35a)
- ANXA1 (annexin A1)
